# EMC2

Organism: Homo sapiens
Source: CM4AI KOLF21J CRISPRi Gene Perturbation Atlas, Harmonizome

Up-regulated genes (234):
ACAN, PDZD7, NRG1, SLAIN1, SYT5, P2RY2, TRIM15, DUSP22, NICN1, STEAP4, OPTC, ZAR1, SCNN1D, NLRP1, TGIF1, CD300A, YES1, NPTN, HORMAD1, ABCA9, APOLTP, HCRTR1, ZNF396, SMIM28, MARCOL,
PRODH2, ARHGEF38, OR2A12, TMIGD2, TBX10, DLX4, PON1, CHAD, HBA1, C2orf68, C17orf114, FOXO6, C10orf105, TSHR, LRRC46, CERS3, CHRDL2, CD70, STK31, GABRR2, IDH3B, IFNK, DHFR2, TWIST1, TRPM8,
SERPINB4, PHYKPL, NKX3-1, CKB, CTBP2, PPIC, GLIS2, DNAJC10, CLUL1, BCHE, VTI1A, CPED1, RIBC1, TNFSF11, ADGRG5, ZNF280D, C8orf74, WARS2, IL1RN, LAPTM4B, AWAT1, ADGRB1, GRAP2, ARL5C, LY6S,
ZNF326, CRIP1, OVCH1, TEX55, RSPH3, PAPPA, SLC9A2, HSFX4, ZFYVE19, DHRS9, BAHCC1, C1QTNF2, GHRHR, IL11, C9orf152, VWF, DUSP8, NOTCH2NLB, IFT70A, H2BK1, TEKTL1, EPB41L5, NT5C1B, IFNAR2, OR56A1,
CFAP107, ANKRD2, FAM151A, OR2B11, SOD1, MIEF2, SUMO2, FLACC1, SEPTIN12, TM4SF20, ZNF865, LY6G5C, TNS4, NPR3, C22orf15, FAM20A, OR9Q1, PPM1G, TEKTIP1, SQOR, CDH4, NT5C1A, YY1AP1, NFKB2, PCDH12,
TTLL2, C2orf66, RNF113B, OSTC, CA7, IDO2, DDX43, CPHXL, CBX8, GYPE, FBXL22, MATCAP2, EMILIN1, GDF5, RLF, CNGB1, SLC5A2, CFB, ACTL6B, CYGB, VASN, SAC3D1, ISL1, CD5L, SPEF1,
RGPD1, PPP1R1A, SPDYE8, TSLP, PAX7, NRSN1, DRC1, GPR61, APOH, NRP1, SLC22A13, PMM1, GSTM2, DNAH12, SOX30, POMT2, CD300E, CLCNKA, COX7A1, ZC3H12D, MSLN, VN1R1, POLR2C, SLC6A3, CXCR2,
ARHGAP30, SLC16A6, PLA2G4E, SMIM22, NAT1, SH3BP1, GIP, FIBIN, SIM1, SASH3, MYZAP, CABCOCO1, SPDYE2B, DKK2, LCP2, PRAP1, PF4V1, ISM2, INPP5A, SRGN, SLA2, KCNMB1, SGSM1, THPO, TAF9B,
SH3TC2, IMPDH2, SLC22A6, OOSP3, AMER2, FABP1, ATF4, C1QTNF4, NUDT18, CDKN2AIP, COL7A1, ACTL10, TSSK6, ITGB3, ABRA, SIGLEC15, CELF6, LOC128125816, B4GALT2, SLC6A1, TEX13B, FOSL2, NFAM1, ZNF548, SIRPB2,
RNF227, ANPEP, CLEC4A, DNAAF4, CASP4, SHLD1, OIT3, DACT3, CCDC71
